Organism: Homo sapiens
Source: Enrichr library LINCS L1000 CRISPR KO Consensus Sigs
Set type: genes differentially expressed after knockdown, knockout, mutation or overexpression of the named gene
Resource: https://maayanlab.cloud/sigcom-lincs/#/Download

Up-regulated or higher (245):
ABHD6, ACAT2, ACOX2, ADA2, ADIRF, AGPAT1, AKR7A2, ANKRD46, ANOS1, ANPEP, ANXA1, ANXA6, AQP3, ASPN, ATP5MC2, BASP1, BEX3, BIRC5, BMI1, BPI, C5AR1, CADM1, CASP10, CCNE2, CCNF,
CCP110, CD302, CD93, CDCP1, CDH6, CDKN2C, CEBPA, CEP68, CES2, CFD, CHMP6, CHP1, CIRBP, CKS1B, CLC, COL15A1, COL3A1, COQ8A, CPVL, CRIP1, CRIP2, CRTC3, CSGALNACT1, CST3, CST6,
CXCL12, CYBRD1, DACT1, DBI, DCXR, DDX46, DEFA4, DEGS1, DHCR24, DLG5, DLGAP5, DMBT1, DNAJC15, DNASE1L3, DNMT3B, DPYSL3, DSCC1, EAPP, ECM2, EIF5A, ELOVL6, ENTPD1, FADS1, FANCI, FASN,
FASTKD3, FBXO5, FCER1A, FCN1, FGFR2, FGFR3, FKBP4, FRAT2, FRZB, FZD10, GCHFR, GIMAP6, GNAS, GRB7, GREM1, HAT1, HBB, HBD, HNRNPL, IARS2, ID1, IFIT1, IGF1, IL1R1, IMP3,
IMPDH2, IRAK3, ITIH5, ITM2A, JCHAIN, KCNJ15, KCNS3, KIF18B, KIF20A, KIF22, KLRB1, LAPTM4B, LBR, LGALS1, LPAR6, LRIG1, LRP4, LSM3, LSM5, LTBP3, LYZ, MAD2L1, MAFB, MAN1C1, MCOLN1,
MDFIC, METRN, MNDA, MPO, MS4A3, MX2, MYCN, NCAPD3, NCAPG2, NCOA4, NELL2, NETO2, NFIB, NID1, NME4, NMU, NPY1R, NQO2, NRN1, NTS, OIP5, OLFM1, OLR1, ORC1, OTULINL,
PACSIN3, PCGF2, PCSK6, PDZD8, PHF20, PID1, PITPNC1, PLAC8, PLGRKT, PLN, PMP22, POGLUT2, PON2, PPA2, PPL, PPOX, PPP1R2, PRAME, PRDX2, PRIM1, PRKACB, PTGES, PTGS2, RAB33A, RAB4A,
RAD23B, RAD54B, RAPGEF5, RNASE6, RNF130, RPL36, RPL39L, RPS4Y1, RTN2, RWDD1, SCD, SELENOW, SELL, SEMA4C, SEPHS1, SERPINE2, SEZ6L2, SF3A2, SHLD2, SKP2, SLC16A1, SLC19A1, SLC1A1, SLC22A4, SLC24A3,
SLC25A13, SLC2A4RG, SLC39A14, SLC4A4, SLC6A8, SLCO3A1, SMYD2, SORD, SORL1, SPARC, SPARCL1, SPC25, SREBF1, ST18, STOM, SUB1, TBC1D31, TBXA2R, TCEA1, TCEAL9, TCFL5, TEAD4, TFB2M, TFDP2, TGFA,
TMED3, TMEM45A, TMSB15A, TMX4, TNFAIP8, TOMM20, TOR3A, TRIM14, TXNDC9, TYRP1, UBE2C, USP13, VANGL1, VBP1, VCAM1, VCAN, VWA5A, WFDC1, YWHAB, ZNF217

Down-regulated or lower (242):
SFRP4, KLK11, MPPED2, DYNC1LI2, PLXNC1, RNPS1, GATA6, ZNF721, NOTCH2NLA, IKZF1, SV2C, ATP8B1, FOSL1, HBEGF, LGALS4, BTK, HAUS2, ZNF160, GPR88, SQSTM1, RRBP1, ISG20, CD37, SPATA20, RGS4,
ADAM17, FOXO1, TTC39A, CTSB, FUT8, SEL1L3, TFF1, KLF2, GPC3, NAV3, SIX3, LRRC17, MYH10, CD72, IER3, UBE2L6, MBP, TIPARP, GBP2, SEC14L1, FRS2, ERAP2, SPRR3, CD79B, MYO6,
APOD, TUBB2B, PLK2, PBX3, FBXW12, CA12, TBX2, ARAP2, KRT23, ATP6V1D, ALB, ITGAM, FOXG1, SMURF1, KCNK12, MAP7, EPS8L2, PYCARD, SWAP70, NPIPB3, RAB11FIP1, PAM, PHLDA1, ZNF611, TPD52L1,
CSNK1A1, RRAGC, PLCB4, TNNI2, MAP1A, CRCT1, RHOH, PGGHG, EGR1, CHORDC1, CTSL, GAB2, CRYAB, DDIT3, TSC22D2, P2RX5, PRR11, RGS20, TNFRSF10B, ZRSR2, RRAS2, STUB1, CAPRIN2, MATN2, ZNF665,
PPP1R16B, GABRA2, SIRT3, CXCL8, SST, SCGB2A1, WASHC4, VPREB1, PALLD, SERPINB2, KLK5, KIF1A, PLAT, SMC1A, E2F2, BLVRB, SYT1, BLNK, SERPINA5, GULP1, ANO1, TCTA, DNAJC10, HSPB8, CRABP2,
PRNP, TRIM22, ZNF83, KRT15, AGR2, PTHLH, STK10, PIK3C2A, AUTS2, UFM1, NDRG4, CDKN1A, CCNL1, POU2AF1, ATF3, SRPX2, SOX10, LYN, MYH9, OGT, RFTN1, KHDRBS3, MID1, ME3, ATP6V0E1,
RHBDF2, GTF2H3, CD9, F3, AIM2, MCL1, PEG10, ARPP19, CD19, PMAIP1, UBE2H, MED24, CAST, ADM, DUSP8, CALB1, RIC8A, CCN1, SLIT2, CXCL13, MYOF, SCAF4, PXDN, JMJD1C, KLF6,
CCN2, P4HA2, SNAP25, KRT14, IFRD1, CD81, PKP2, ANKRD11, CLDN8, PAX5, CAP2, ARMCX3, GLI3, MEF2C, TCL1A, FN1, ECM1, SH3TC1, THSD7A, ARFIP2, SULT1C2, RTN4, CTBP2, GADD45A, PPP1R15A,
LSP1, CEACAM1, DLD, RAB1A, SLC12A2, CORO2B, ARPP21, ABAT, CRISP3, NBPF10, EHD3, WSB1, TLK2, MLPH, IFI27, CTSD, AK1, VPREB3, AMIGO2, PHLDA2, GABRP, PFKFB3, NEFM, RHOBTB3, CNTN1,
RHCG, MUC5B, NCOA3, HOXB6, FOSB, TNS3, SPINK1, GLRX, SETX, CD79A, FADS3, KRAS, SOS1, IGF2R, CX3CR1, CYB5R2, MDM2

Gene list: GSTM4
